Organism: Homo sapiens
Source: Enrichr library Table Mining of CRISPR Studies
Set type: hits from tables of published CRISPR screens

Genes (9):
ASB2 ETNK2 KCNJ15 MEIS2 NRG1 NTN1 NUDT10 PDE4A SRPX

Set: Specificity sensitivity classifying prostate normal, PMC6438015 (Table2)
Study: PMC6438015
